Genes Up-Regulated In Pizotifen Treated STHdhQ111 Vs Control GSE129143
Homo sapiens, Enrichr library HDSigDB Human 2021

Study: GSE129143
Set type: gene signatures collected for Huntington's disease research
Resource: https://www.hdinhd.org/

Genes (988):
AACS, AARS1, ABCG2, ABHD1, ABHD13, ABHD6, ACAT2, ACBD3, ACER3, ACLY, ACOT1, ACOT2, ACSL3, ACSL4, ACSS2, ADPGK, ADRM1, AGFG1, AGPAT5, AHSA2P, AIG1, AIMP2, AK4, AK4P3, AKT1S1,
ALDH18A1, ALDH1L2, ALG1, ALG11, ALG1L2, ALG2, ALG5, AMIGO3, ANGPTL6, ANK2, ANKRD1, ANKRD12, ANP32B, ANXA3, AP3M1, APEX1, ARCN1, ARF1, ARF4, ARFGAP1, ARFIP1, ARFIP2, ARHGAP22, ARL1, ARL14EP,
ARL8B, ARMCX1, ARMCX3, ASAH1, ASNS, ATF3, ATF4, ATF5, ATF6, ATP1B1, ATP1B3, ATP2B1, ATP6AP1, ATP6AP2, ATP6V0A1, ATP6V0B, ATP6V0C, ATP6V1B2, ATP6V1C1, ATP6V1D, ATP6V1H, ATXN10, AZIN1, B4GALT7, BAG2,
BASP1, BCAT1, BCL6B, BDH1, BET1L, BHLHE40, BLOC1S4, BNIP3, BNIP3L, BRIX1, BTBD10, BTG3, BUD31, C1GALT1C1, C1QBP, C1QTNF3, CALCRL, CALR, CALU, CANX, CARS1, CBARP, CCAR1, CCDC127, CCDC47,
CCDC59, CCDC86, CCN2, CCN4, CCND2, CCNH, CD164, CD300LB, CD44, CD9, CDC25A, CDIPT, CDK11A, CDK11B, CDK8, CDR2, CDS1, CDSN, CEBPB, CEBPD, CEBPG, CELF4, CEP43, CEP57, CERS4,
CERS6, CFAP43, CFP, CGNL1, CGREF1, CHAC1, CHCHD4, CHD7, CHKA, CHPF, CHPF2, CHRNB1, CIART, CINP, CISD2, CITED2, CKAP4, CKB, CLCN4, CLCN7, CLDN12, CLINT1, CLN5, CLN8, CLP1,
CLPTM1L, CLTC, CMAS, CMTM3, CNDP2, COL8A1, COMMD8, COPA, COPB1, COPB2, COPE, COPG1, COPS7A, COQ10B, CPNE8, CPOX, CR1, CR1L, CRCP, CREB3, CREG1, CRELD2, CRLS1, CRY1, CSGALNACT2,
CSTB, CTH, CTNS, CTSA, CTSD, CTSL, CTSV, CTSZ, CTU2, CXADR, CXCL16, CYB5R1, CYCS, CYP20A1, CYP2J2, CYP51A1, CYSTM1, DAD1, DCAF10, DCBLD2, DCUN1D5, DDA1, DDIT3, DDX18, DDX20,
DDX39A, DERL1, DGKH, DHCR24, DHCR7, DHFR, DHFR2, DHRS3, DHRS7, DIABLO, DLG1, DNAH14, DNAJB11, DNAJB9, DNAJC1, DNAJC2, DNAJC25, DNAJC25-GNG10, DNAJC3, DNASE2, DPP7, DRG2, DUSP1, DUSP3, DUSP4,
DUSP5, DUSP6, DYRK3, EBP, ECHDC1, EEF1AKMT4, EIF1, EIF1AD, EIF1AX, EIF1AY, EIF2AK3, EIF2S1, EIF2S2, EIF3C, EIF3CL, EIF3D, EIF3J, EIF4A1, EIF4EBP1, EIF5, EIF5A, EIF5AL1, ELOVL1, ELOVL4, ELOVL5,
ELOVL6, ELP5, EMC3, EMC4, EMC7, ENO1, ENPP5, ENTPD7, EPB41L5, EPHA2, EPRS1, EPS8, EREG, ERG28, ERGIC2, ERLEC1, ERO1A, ERP44, ESD, ESYT2, ETF1, ETV4, ETV5, EVI2A, F2R,
FADS3, FAM110C, FAM169A, FAM50A, FANCB, FAR1, FAR2, FARSB, FASN, FASTKD3, FASTKD4, FBXO33, FDFT1, FDPS, FETUB, FGF21, FGF7, FGFBP1, FHDC1, FICD, FIP1L1, FKBP10, FKBP11, FKBP14, FKBP1A,
FKBP1C, FKBP7, FLT1, FLT4, FLVCR1, FNIP2, FOSL1, FRRS1, FUCA2, FXYD5, FYRD1, GAA, GADD45A, GALC, GALE, GALM, GALNT3, GAREM2, GARS1, GASK1B, GCH1, GDF15, GDNF, GET3, GGCX,
GGNBP2, GHITM, GLA, GMPPA, GMPPB, GNL2, GNL3, GNPDA1, GNPNAT1, GNS, GOLGA3, GOLGA5, GOLGA7, GOLPH3, GOLT1B, GORASP2, GOSR2, GOT1, GPN2, GPNMB, GPR137B, GPR180, GPR39, GPRC5A, GPT2,
GRAMD2B, GREM1, GRPEL2, GSDME, GSR, GSTO1, GTF2H1, HAPLN4, HAUS6, HAX1, HBEGF, HBS1L, HCCS, HELQ, HERPUD1, HEXA, HIGD1A, HINT3, HK2, HLF, HM13, HMGA2, HMGCR, HMGCS1, HMOX1,
HNRNPA3, HNRNPAB, HNRNPF, HOXB9, HSD17B12, HSD17B7, HSP90AA1, HSP90AA4P, HSP90AB1, HSP90AB3P, HSP90B1, HSP90B2P, HSPA4, HSPA5, HSPA9, HYOU1, IARS1, IDH3A, IER3, IFNAR2, IFNGR1, IFRD1, IFT20, IGFBP3, IGFBP7,
IKBIP, IL1RN, IL33R, IMPACT, INSIG1, IRAK1BP1, IRF2BP2, IRX2, ITGB7, JADE1, JAGN1, JMJD6, JTB, JUN, KATNBL1, KCNK5, KCNN4, KCNQ1OT1, KDELR2, KDELR3, KDSR, KIF1A, KLF10, KLF4, KLF9,
KLHL21, KLHL30, KRT80, LACTB, LACTB2, LAMC2, LAMP1, LAP3, LARP1B, LARP4, LBH, LBR, LCLAT1, LDLR, LEPROTL1, LGALS3, LHFPL2, LIF, LINC-PINT, LIPG, LLPH, LMAN1, LMBRD1, LONP1, LOX,
LPCAT3, LPIN1, LRP8, LRRC27, LRRC59, LRRFIP1, LSS, LTV1, LYAR, M6PR, MAFF, MAFG, MAFK, MAGT1, MAK16, MALAT1, MANF, MAOA, MAPK6, MARS1, MAX, MCL1, MCOLN1, MDFIC, ME1,
MED10, MED8, METTL1, MFAP5, MFGE8, MFSD1, MFSD11, MIA3, MID1IP1, MIF, MINDY3, MLLT11, MORC4, MORF4L2, MPHOSPH6, MPHOSPH8, MRPS18B, MRPS22, MSLN, MSMO1, MT-TL1, MTBP, MTCH2, MTDH, MTFR1,
MTHFD1L, MTHFD2, MTMR10, MTUS2, MVD, MVK, MYL12A, MYL12B, MYO1H, NAA15, NAA50, NABP1, NAGLU, NAPA, NARS1, NCLN, NCOA4, NDEL1, NDFIP2, NECTIN1, NEU1, NFE2L1, NFIL3, NGF, NHP2,
NIPAL1, NKRF, NMT2, NOC2L, NOCT, NOL9, NOLC1, NOP14, NPC1, NR4A1, NR4A2, NR4A3, NSDHL, NSMCE3, NSUN2, NT5C2, NT5E, NUAK2, NUCB2, NUCLEOLIN, NUFIP1, NUP107, NUP210, NUP50, NUPR1,
NUS1, OAT, ODC1, OLA1, ORC1, ORC4, OSTC, OSTM1, OXNAD1, P3H1, P4HA1, P4HA2, P4HB, PABPC4, PAK1IP1, PAK3, PAPSS2, PCDHGC4, PCK2, PCSK9, PCYT2, PDCD6, PDCL3, PDIA3, PDIA5,
PDIA6, PDP2, PDXDC1, PDXDC2P, PEA15, PEDS1, PEDS1-UBE2V1, PEX5, PGAM1, PGAM4, PGK1, PGM3, PGP, PGRMC1, PGRMC2, PHF10, PHGDH, PHOSPHO1, PI4K2B, PIGM, PIM1, PIP4P1, PLA2G12A, PLAUR, PLEKHO2,
PLK3, PLPP5, PMAIP1, PMEPA1, PMVK, PNO1, POFUT2, POLR1E, POLR1F, POLR3D, PON2, POR, PPA1, PPAN, PPAN-P2RY11, PPARG, PPIB, PPIC, PPIF, PPP1R15A, PPP1R15B, PPP2CB, PPP4R2, PRADC1, PRDX6,
PRELID3A, PRKG2, PRKRIP1, PRL, PRPF3, PRRC1, PSAT1, PSMA1, PSMC1, PSMC2, PSMC4, PSMC6, PSMD1, PSMD11, PSMD12, PSMD14, PSMD3, PSMD8, PSPH, PTGES3, PTGS2, PTP4A1, PTP4A3, PTPRF, PTTG1IP,
PVR, PYCR1, RAB1A, RAB2A, RAB39B, RAB5A, RAB5IF, RAB7A, RABIF, RAD18, RAD23B, RAD9A, RAE1, RAMP3, RANBP9, RARS1, RASIP1, RASSF2, RBM25, RBM34, RCAN1, RCL1, RCN1, RCN3, RDH11,
RDH13, REEP4, RER1, RETREG1, REXO2, RHBDD1, RHEB, RHOQ, RIC8A, RIOK2, RLIM, RMC1, RND1, RNF11, RNF121, RNF149, RNFT1, RNMT, ROCK1, RPN1, RPN2, RPP40, RPS19BP1, RRAGA, RRAGC,
RRAGD, RRBP1, RTN4R, RUNDC3B, RUNX1, RUSC2, RXYLT1, SACK1G, SAR1A, SAR1B, SARAF, SARS1, SAT1, SC5D, SCAMP2, SCD, SCO2, SDAD1, SDF2L1, SEC13, SEC22B, SEC23A, SEC24A, SEC24D, SEC31A,
SEC61A1, SEC61A2, SELENOI, SELENOK, SELENOS, SELP, SEMA7A, SERP1, SERPINB9, SERPINE1, SESN2, SGK1, SGMS2, SGSM1, SGTB, SH2D1B, SHMT2, SIAH2, SIGLEC10, SIGLEC11, SIGLEC16, SIGMAR1, SIL1, SIRAL1, SKIL,
SLC10A3, SLC15A4, SLC16A1, SLC1A4, SLC1A5, SLC20A1, SLC20A2, SLC25A1, SLC25A25, SLC25A33, SLC25A5, SLC26A2, SLC2A1, SLC2A6, SLC30A5, SLC31A1, SLC35A2, SLC35B1, SLC35C1, SLC35D1, SLC35E1, SLC35E4, SLC38A1, SLC39A10, SLC39A6,
SLC39A7, SLC3A2, SLC41A2, SLC5A6, SLC61A1, SLC66A1, SLC6A8, SLC6A9, SLC7A1, SLC7A11, SLC7A5, SLCO4A1, SLIT3, SMAD2, SMNDC1, SMYD5, SNAPC3, SOAT1, SPAG4, SPCS3, SPNS1, SPP1, SPRED2, SPRY4, SPRYD3,
SPTLC1, SPTY2D1, SQLE, SQSTM1, SRA1, SRM, SRPK1, SRPRA, SRPRB, SRXN1, SSR1, SSR3, SSR4, ST7, ST7L, STAMBPL1, STARD4, STARD5, STBD1, STC2, STEAP1, STEAP1B, STK38L, STRAP, STRBP,
STT3A, STX3, SUB1, SURF4, SYNCRIP, SYPL1, SYS1, SYVN1, TAF4B, TAPT1, TARBP1, TARS1, TAX1BP1, TBC1D2, TBL2, TCEAL8, TCOF1, TDG, TECR, TENT2, TFG, TFRC, TGOLN2, THOC6, THUMPD3-AS1,
TIMCC, TIMM10, TIMM8A, TIMP1, TLCD1, TM9SF2, TMED2, TMED3, TMED5, TMED7, TMED7-TICAM2, TMED9, TMEM109, TMEM120B, TMEM126A, TMEM135, TMEM144, TMEM151A, TMEM154, TMEM165, TMEM167A, TMEM181, TMEM183A, TMEM183BP, TMEM200B,
TMEM209, TMEM214, TMEM248, TMEM259, TMEM263, TMEM268, TMEM33, TMEM39A, TMEM41B, TMEM68, TMEM97, TMF1, TMX1, TMX2, TNFAIP1, TNFAIP2, TNFRSF10A, TNFRSF10B, TNFRSF10C, TNFRSF10D, TNFRSF12A, TNFSF9, TNK2, TOE1, TOM1,
TOMM20, TOMM40, TOMM5, TOPORS, TPM1, TPP1, TPST2, TRAIP, TRAM1, TRIB3, TRIP13, TRMT10A, TRNP1, TRNT1, TSLIG3A, TSPAN13, TSPYL2, TSR1, TTC39B, TVP23B, TVP23C, TVP23C-CDRT4, TWF1, TWIST2, TXNDC11,
TXNDC5, TXNL1, UAP1, UBA5, UBAC2, UBE2J2, UBE2K, UBFD1, UBXN4, UBXN8, UCHL1, UFSP2, UGCG, UNC50, UPP1, USO1, USP1, USP14, USP16, USP36, USP39, UTP14A, UTP14C, UTP15, UTP18,
VASN, VCP, VEGFA, VLDLR, VMA12, VPS29, WARS1, WDR36, WDR77, WFS1, WIPI2, WNT7A, WNT7B, WNT9A, WRNIP1, XBP1, XPNPEP1, XPOT, YARS1, YARS2, YIPF3, YIPF5, YRDC, ZBTB21, ZBTB35,
ZCCHC10, ZDHHC9, ZFAND2A, ZFPL1, ZFYVE27, ZMPSTE24, ZNF25, ZNF367, ZNF469, ZNF655, ZPR1, ZSWIM6, ZWINT
